Silenced gene: CNST
Species: Homo sapiens
Database: CM4AI KOLF21J CRISPRi Gene Perturbation Atlas, Harmonizome

Up-regulated genes (246):
ABCG5, ADAM8, ADGRG7, ADTRP, AGAP2, ANKRD55, ANXA2, ANXA8, AP5S1, APOBEC3H, AQP1, ASB12, ASB5, ASIC3, ATP10B, ATP13A4, B2M, B3GNT6, BMP10, BTBD19, C16orf78, C19orf67, C1QL1, C1QL3, C5orf47,
C7, CABLES1, CAMK2B, CCDC122, CCDC13, CCDC27, CCL26, CCNT2, CD300A, CFAP52, CFAP74, CHI3L2, CIDEA, CIMAP1B, CIMAP1D, CKM, CLDN9, CLEC4C, CLEC6A, CLEC9A, COL22A1, COPS4, CRTAM, CRYBB2, CRYBB3,
CRYGC, CXorf65, CYP2C19, CYP2C8, CYP2E1, DBH, DCC, DGAT2L6, DHH, DMP1, DNAAF11, DPEP1, DPH7, DRD3, DSPP, DUSP29, DUXA, EFCC1, EGFL8, ELAC2, ELL2, ERICH6B, ETV7, EXOC3L4, F13B,
F7, FBLN7, FBXO10, FER, FGL1, FOXG1, FXYD3, GADL1, GALNT15, GALNTL5, GALR3, GAS2L2, GCKR, GLIPR1L2, GOLGA6A, GPHRB, GPR12, GPR35, GPR83, GPRC6A, GRXCR2, GYPB, H4C15, HAS2, HCAR1,
HS3ST6, IFIT1, IL17D, IL1R2, IL37, INSM1, IRS1, IRS2, ITGA10, ITGAL, ITGB7, KCNK13, KCNK4, KLHL34, KLK11, KLK15, KLK3, KLK4, KMT2D, KRT17, KRT86, LAPTM5, LHX8, LIPT2, LPO,
LRRIQ3, LYRM2, MATN2, MEFV, MGAT4D, MICOS13, MINDY4B, MISO1, MTBP, MTDH, MUC5B, MUSTN1, MYBPHL, MYH6, MYOC, NAA80, NCR3, NLRP3, NR1I3, NR5A1, NRN1, NRSN1, ODAPH, OR14A2, OR1A1,
OR4M2, OR9H1, OTX2, P2RY13, PAX7, PCDHGB2, PCDHGB7, PENK, PFKFB4, PITX2, PLA2G6, PLEKHG4, PLGLB2, PLIN5, PLK5, PNLDC1, PPP1R27, PPP2R2A, PPP6R3, PRRT1B, PRSS54, PSCA, PSKH2, PSMG1, PTCHD4,
PTPRD, PVRIG, RASEF, RASGRP3, RCOR3, REP15, RGPD5, RGSL1, RIMS4, RNASE1, RO60, ROPN1L, S100Z, SCMH1, SCN10A, SCN3A, SDSL, SERF1B, SFXN3, SLC17A8, SLC25A16, SLC26A4, SLC34A1, SLC38A3, SLC43A2,
SLC4A1, SLC4A9, SLC5A7, SLC6A13, SLC6A2, SLCO2B1, SNX31, SORCS3, SPACA5, SPNS2, STK24, STX11, SUSD2, SYAP1, TACSTD2, TBC1D26, TBX10, TFEC, THEMIS, THPO, THSD4, TM4SF5, TMC8, TMEM151A, TNMD,
TNNC1, TNR, TP63, TRIM60, TRPM5, UBTD2, USP2, USP26, USP47, VEGFD, VN1R2, VPREB3, VSX1, VTCN1, VTN, ZNF337, ZNF441, ZNF701, ZNF823, ZNF831, ZNF835
